# Tofacitinib_KATO III

Organism: Homo sapiens
Source: Harmonizome dataset Tahoe Therapeutics Tahoe 100M Perturbation Atlas
Set type: drug perturbation
Association: gene-drug perturbation associations by differential expression of gene following drug perturbation
Measurement: gene expression by RNA-seq

Tofacitinib perturbation in KATO III cell line (Tahoe Therapeutics)

Increased expression (100):
- LMO7 (LIM domain 7)
- FNDC3B (fibronectin type III domain containing 3B)
- MYOF (myoferlin)
- MAML2 (mastermind like transcriptional coactivator 2)
- CD55 (CD55 molecule (Cromer blood group))
- SPTBN1 (spectrin beta, non-erythrocytic 1)
- GMDS (GDP-mannose 4,6-dehydratase)
- TJP1 (tight junction protein 1)
- NEDD4L (NEDD4 like E3 ubiquitin protein ligase)
- GPRC5A (G protein-coupled receptor class C group 5 member A)
- PTPRK (protein tyrosine phosphatase receptor type K)
- CAPN8 (calpain 8)
- ZSWIM6 (zinc finger SWIM-type containing 6)
- CTNNA1 (catenin alpha 1)
- MYO1E (myosin IE)
- POF1B (POF1B actin binding protein)
- SLC38A2 (solute carrier family 38 member 2)
- CYP3A5 (cytochrome P450 family 3 subfamily A member 5)
- VMP1 (vacuole membrane protein 1)
- ATXN1 (ataxin 1)
- FBXO11 (F-box protein 11)
- SLCO1B3-SLCO1B7 (SLCO1B3-SLCO1B7 readthrough)
- SEPTIN9 (septin 9)
- LAMA4 (laminin subunit alpha 4)
- AGAP1 (ArfGAP with GTPase domain, ankyrin repeat and PH domain 1)
- SH3RF1 (SH3 domain containing ring finger 1)
- ASAP2 (ArfGAP with SH3 domain, ankyrin repeat and PH domain 2)
- DSPP (dentin sialophosphoprotein)
- AREG (amphiregulin)
- INTS6 (integrator complex subunit 6)
- CTBP2 (C-terminal binding protein 2)
- CATSPERB (catsper channel auxiliary subunit beta)
- SMAD3 (SMAD family member 3)
- RCOR1 (REST corepressor 1)
- VCL (vinculin)
- MPRIP (myosin phosphatase Rho interacting protein)
- GFPT1 (glutamine--fructose-6-phosphate transaminase 1)
- SIK3 (SIK family kinase 3)
- EZR (ezrin)
- EPS8 (EGFR pathway substrate 8, signaling adaptor)
- RAB7A (RAB7A, member RAS oncogene family)
- ATF7IP2 (activating transcription factor 7 interacting protein 2)
- SNX9 (sorting nexin 9)
- BCL2L1 (BCL2 like 1)
- KRT86 (keratin 86)
- GDA (guanine deaminase)
- PRKCA (protein kinase C alpha)
- NAB1 (NGFI-A binding protein 1)
- PIP5K1B (phosphatidylinositol-4-phosphate 5-kinase type 1 beta)
- MACC1 (MET transcriptional regulator MACC1)
- HUWE1 (HECT, UBA and WWE domain containing E3 ubiquitin protein ligase 1)
- EXOC4 (exocyst complex component 4)
- PDLIM5 (PDZ and LIM domain 5)
- SLC20A2 (solute carrier family 20 member 2)
- ANO1 (anoctamin 1)
- MARCHF3 (membrane associated ring-CH-type finger 3)
- ANXA11 (annexin A11)
- AKAP13 (A-kinase anchoring protein 13)
- RABGEF1 (RAB guanine nucleotide exchange factor 1)
- GULP1 (GULP PTB domain containing engulfment adaptor 1)
- TANC1 (tetratricopeptide repeat, ankyrin repeat and coiled-coil containing 1)
- KLHL29 (kelch like family member 29)
- PTPRN2 (protein tyrosine phosphatase receptor type N2)
- OXSR1 (oxidative stress responsive kinase 1)
- ARHGAP26 (Rho GTPase activating protein 26)
- MCU (mitochondrial calcium uniporter)
- COBL (cordon-bleu WH2 repeat protein)
- SQSTM1 (sequestosome 1)
- TGFA (transforming growth factor alpha)
- ARHGAP42 (Rho GTPase activating protein 42)
- TES (testin LIM domain protein)
- GOLGB1 (golgin B1)
- TNIK (TRAF2 and NCK interacting kinase)
- LOC102724023 (glutamine amidotransferase class 1 domain containing 3B)
- IARS1 (isoleucyl-tRNA synthetase 1)
- OSBPL10 (oxysterol binding protein like 10)
- MYO5B (myosin VB)
- PCSK5 (proprotein convertase subtilisin/kexin type 5)
- TBC1D8 (TBC1 domain family member 8)
- MYEOV (myeloma overexpressed)
- TRIM2 (tripartite motif containing 2)
- SYNJ2 (synaptojanin 2)
- SLC7A1 (solute carrier family 7 member 1)
- MED13 (mediator complex subunit 13)
- EXT1 (exostosin glycosyltransferase 1)
- OGDH (oxoglutarate dehydrogenase)
- SLCO1B3 (solute carrier organic anion transporter family member 1B3)
- CDK13 (cyclin dependent kinase 13)
- SLC7A11 (solute carrier family 7 member 11)
- EEPD1 (endonuclease/exonuclease/phosphatase family domain containing 1)
- TMTC2 (transmembrane O-mannosyltransferase targeting cadherins 2)
- GAREM1 (GRB2 associated regulator of MAPK1 subtype 1)
- TNFRSF21 (TNF receptor superfamily member 21)
- LURAP1L (leucine rich adaptor protein 1 like)
- AHR (aryl hydrocarbon receptor)
- ECT2 (epithelial cell transforming 2)
- TOM1L2 (target of myb1 like 2 membrane trafficking protein)
- TIPARP (TCDD inducible poly(ADP-ribose) polymerase)
- PPP3CA (protein phosphatase 3 catalytic subunit alpha)
- CNKSR3 (CNKSR family member 3)

Decreased expression (100):
- NPSR1 (neuropeptide S receptor 1)
- CEACAM5 (CEA cell adhesion molecule 5)
- TMSB10 (thymosin beta 10)
- B2M (beta-2-microglobulin)
- AGR3 (anterior gradient 3, protein disulphide isomerase family member)
- HSP90B1 (heat shock protein 90 beta family member 1)
- PGK1 (phosphoglycerate kinase 1)
- S100A6 (S100 calcium binding protein A6)
- RPS6 (ribosomal protein S6)
- TMC5 (transmembrane channel like 5)
- PTMA (prothymosin alpha)
- PDIA3 (protein disulfide isomerase family A member 3)
- CEACAM6 (CEA cell adhesion molecule 6)
- LOC112694756 (uncharaterized LOC112694756)
- H1-0 (H1.0 linker histone)
- HSD17B12 (hydroxysteroid 17-beta dehydrogenase 12)
- EIF2AK2 (eukaryotic translation initiation factor 2 alpha kinase 2)
- FTL (ferritin light chain)
- RNF213 (ring finger protein 213)
- IFI27 (interferon alpha inducible protein 27)
- GAPDH (glyceraldehyde-3-phosphate dehydrogenase)
- WDR45B (WD repeat domain 45B)
- STAT1 (signal transducer and activator of transcription 1)
- EPCAM (epithelial cell adhesion molecule)
- HLA-A (major histocompatibility complex, class I, A)
- RPS19 (ribosomal protein S19)
- CTNNB1 (catenin beta 1)
- S100A9 (S100 calcium binding protein A9)
- CALR (calreticulin)
- PARP14 (poly(ADP-ribose) polymerase family member 14)
- FGFR2 (fibroblast growth factor receptor 2)
- P4HA1 (prolyl 4-hydroxylase subunit alpha 1)
- P4HB (prolyl 4-hydroxylase subunit beta)
- SCD (stearoyl-CoA desaturase)
- RPL35A (ribosomal protein L35a)
- TMSB4X (thymosin beta 4 X-linked)
- RPS3 (ribosomal protein S3)
- ZNF292 (zinc finger protein 292)
- SP100 (SP100 nuclear body protein)
- SREBF2 (sterol regulatory element binding transcription factor 2)
- PPDPF (pancreatic progenitor cell differentiation and proliferation factor)
- RPLP1 (ribosomal protein lateral stalk subunit P1)
- ACACA (acetyl-CoA carboxylase alpha)
- RPL23 (ribosomal protein L23)
- ZMYND8 (zinc finger MYND-type containing 8)
- DDX60 (DExD/H-box helicase 60)
- PDIA6 (protein disulfide isomerase family A member 6)
- FAM13A (family with sequence similarity 13 member A)
- ANLN (anillin, actin binding protein)
- MYO6 (myosin VI)
- TAF15 (TATA-box binding protein associated factor 15)
- S100A11 (S100 calcium binding protein A11)
- ACSS2 (acyl-CoA synthetase short chain family member 2)
- PLSCR1 (phospholipid scramblase 1)
- ITGB4 (integrin subunit beta 4)
- FDFT1 (farnesyl-diphosphate farnesyltransferase 1)
- ERO1A (endoplasmic reticulum oxidoreductase 1 alpha)
- NDRG1 (N-myc downstream regulated 1)
- LYZ (lysozyme)
- ESYT2 (extended synaptotagmin 2)
- RALGAPA2 (Ral GTPase activating protein catalytic subunit alpha 2)
- RLF (RLF zinc finger)
- KRT18 (keratin 18)
- TRIM56 (tripartite motif containing 56)
- NEK6 (NIMA related kinase 6)
- PARP9 (poly(ADP-ribose) polymerase family member 9)
- RPS27 (ribosomal protein S27)
- ADAM9 (ADAM metallopeptidase domain 9)
- EIF1 (eukaryotic translation initiation factor 1)
- GSTP1 (glutathione S-transferase pi 1)
- IFI6 (interferon alpha inducible protein 6)
- APOL1 (apolipoprotein L1)
- RPL36A (ribosomal protein L36a)
- CEMIP (cell migration inducing hyaluronidase 1)
- PTPRR (protein tyrosine phosphatase receptor type R)
- HSPA5 (heat shock protein family A (Hsp70) member 5)
- HLA-B (major histocompatibility complex, class I, B)
- ENO1 (enolase 1)
- RPS8 (ribosomal protein S8)
- NT5C3A (5'-nucleotidase, cytosolic IIIA)
- S100P (S100 calcium binding protein P)
- CD46 (CD46 molecule)
- RPL30 (ribosomal protein L30)
- MX1 (MX dynamin like GTPase 1)
- RRBP1 (ribosome binding protein 1)
- EGLN3 (egl-9 family hypoxia inducible factor 3)
- KRT19 (keratin 19)
- XPO1 (exportin 1)
- PFN1 (profilin 1)
- ARHGAP12 (Rho GTPase activating protein 12)
- PKM (pyruvate kinase M1/2)
- RPL35 (ribosomal protein L35)
- NPEPPS (aminopeptidase puromycin sensitive)
- AGR2 (anterior gradient 2, protein disulphide isomerase family member)
- RPL12 (ribosomal protein L12)
- RBPJ (recombination signal binding protein for immunoglobulin kappa J region)
- PDIA4 (protein disulfide isomerase family A member 4)
- HMGB1 (high mobility group box 1)
- SAMD12 (sterile alpha motif domain containing 12)
- HLA-E (major histocompatibility complex, class I, E)
